# Striatum RNA M7 Module (Black) PMID26900923

Organism: Homo sapiens
Source: Enrichr library HDSigDB Human 2021
Set type: gene signatures collected for Huntington's disease research
Resource: https://www.hdinhd.org/

Genes (254):
ABCA8 ACOT1 ACOT2 ADI1 ADO ADSS1 AGPAT4 ALDH3A2 ANGEL1 ANKRD44 ANLN ANO10 ARHGAP11A ARHGEF6 ARPC1B ASAP3 ATP10B BCHE BCL7C BDH1 BID BLOC1S3 CALCRL CAND2 CARD19
CARHSP1 CASQ1 CCDC9B CCS CD82 CDC42EP1 CFLAR CHST3 CLDN14 CLIC4 CLN3 CMC4 COL2A1 COL9A3 CPOX CRPPA CRYZL2P CTNNAL1 CTSK CYB5R2 CYP27A1 CYP2J2 DDC DDR1 DOK7
DUSP15 ECHS1 EFEMP2 EIF2AK2 EN2 ENPP1 ENPP6 EPS15 ERMARD ETV1 EVI2A EYA4 FADD FAH FAM107B FAM161A FAM234A FBXL8 FBXO7 FGD3 FGF22 FGL2 FLNC GALNT4 GALNT6
GAS2 GCA GJB1 GJC2 GLB1 GNG11 GNG12 GPR15 GRB14 HACL2 HOXD1 HSD17B11 HSPB6 HTRA3 IFIT2 INAVA ITGA4 ITGB1 JAM3 KAT2B KIZ KLHL4 KLHL5 LAD1 LAMP2
LARP6 LCMT2 LCP1 LDB3 LDLRAD3 LGALS2 LGALS8 LHFPL2 LIG1 LIMD1 LIPE LMF2 LPAR1 LPCAT2 LPO LRIG3 MACROD1 MARCHF8 MIF4GD MINDY1 MOB3B MSH2 MTAP MTCP1 MTMR10
MYO1E NACAD NDE1 NEU3 NFATC3 NFE2L3 NKX2-2 NKX2-8 NOL3 NPC1 NUDT12 NUDT13 OLFML2B OLIG2 P2RX7 P4HA3 PABIR2 PALD1 PARP12 PARP4 PAX6 PCCB PDXDC1 PDXDC2P PEA15
PGD PID1 PIGZ PLA2G4A PLD1 PLEKHA2 PLXDC2 POC1B-GALNT4 PPP1R3E PRIM1 PRKCQ PRORSD1P PRRG1 PSAT1 PTPRF QSOX1 RAB31 RAB44 RAD21 RAG1 RAP1A RASL12 RDM1 REEP3 REPS1
RFTN1 RFXANK RHBDD1 RHOBTB3 RMI1 RND1 RNF122 RNF130 RNF135 RNF43 RTKN2 RTTN S100B S1PR5 SACK1F SAT2 SCCPDH SEMA6A SGK2 SGSH SH3BP4 SH3GLB1 SH3TC2 SHC1 SHROOM1
SHROOM3 SIRT2 SLC25A13 SLC34A3 SLC35D4 SLC39A9 SLC9A9 SOWAHC SOX8 SPART SPNS2 SREBF1 STAT1 SYNGR2 SYTL2 TBC1D9B TCP11L2 TDRD6 TESK2 TEX9 THBS2 THNSL2 THSD1 TJP2 TM7SF3
TMC6 TMCC3 TMEM117 TMEM123 TMEM144 TMEM268 TMEM278 TMEM98 TMPRSS5 TMTC2 TOR1AIP1 TRADD TRAM1 TRIM26 TSPAN15 USP25 VASH1 VWA5A WDR76 WDR91 WIPF1 WLS XAF1 YIPF2 ZDHHC24
ZFP30 ZNF250 ZNF35 ZNRF2

Study: PMID:26900923
